# Yap-Overexpressing Fibroblasts Context Reprogramming GSE131232 1

Organism: Mus musculus
Source: Enrichr library RNAseq Automatic GEO Signatures Mouse
Set type: genes differentially expressed between conditions of a GEO RNA-seq study

Up-regulated or higher (250):
1700024B05Rik, A730049H05Rik, Abca1, Abcb1b, Abcb5, Ablim1, AC168977.1, Accsl, AF067063, Ahnak, Akap19, Aldh6a1, Alyreffm15, Alyreffm17, Ankrd28, Ankrd33b, Ano3, Antxr1, Apela, Arap2, Arl14ep, Arsk, Asah1, Asns, Atp2a3,
B2m, BC080695, BC147527, Bgn, C130074G19Rik, C3ar1, Camk2d, Capn2, Cask, Casp14, Ccdc141, Ccn2, Cd109, Cdc14b, Cdc5lrt9, Cers6, Cfh, Chic1, Chit1, Ciart, Cobl, Col6a4, Colec12, Cpe, Crisp1,
Crxos, Cryab, Cth, Ctsc, Ctss, Cwc22rt1, Cwc22rt2, Cwc22rt4, Cwc22rt5, Cwc22rt6, Cwc22rt7, Cxadr, Ddit4l, Ddr2, Dhtkd1, Dmd, Dmgdh, Dnah8, Dpysl3, Dync1li1, Eda2r, Eif1ad6, Emp1, Emp2, Entrep1,
Esyt2, Evc, Fbxl13, Fbxo16, Fcgr2b, Fem1b, Fgf10, Frrs1, Fst, Fstl1, Fzd4, G430049J08Rik, Gars1, Gask1b, Gfod1, Gja1, GM11237, Gm11427, Gm11784, Gm13040, Gm14300, Gm17952, Gm2974, Gm3149, Gm5117,
Gm8038, Gm8206, Gm8624, Gm9732, Gpc6, Gpr143, Gpt2, Grb10, Grip2, Hck, Hexb, Hfm1, Hrk, Igsf10, Itpripl2, Jam2, Lama1, Lamc2, Lamp2, Lamtor3l, Lats2, Lilrb4a, Lmo4, Lratd2, Lrp2,
Lrrc2, Ly75, Lyn, Lyz2, Map3k20, Marchf5, Mindy1, Mpeg1, Mpzl2, Msantd5f3, Msantd5f8, mt-Atp6, mt-Co2, mt-Co3, mt-Nd4l, Mthfd2, Mtx3, Mycl, Nars1, Neb, Nid1, Myc, Npnt, Nrip3, Nrp2,
Nt5e, Ntn1, Nxpe3, Obox4-ps27, Obox6, Or1e1c, Osbpl6, Parva, Patl2, Pax5, Phka1, Pitpnc1, Pitrm1, Piwil2, Piwil4, Pla2g7, Plac8, Plagl1, Plce1, Plet1, Plk2, Pmel, Pnpla3, Pou2f3, Prkaa2,
Prom1, Pros1, Prr5l, Prxl2a, Ptgr3, Ptprd, Ptprj, Ptprk, Rftn1, Ric3, Ripply3, Rnd3, Rnf24, Robo1, Samd4, Samd8, Scn3b, Sdc2, Serpinb6c, Serpine2, Sfrp1, Sgk3, Sh3d19, Sh3gl2, Slc13a5,
Slc1a1, Slc1a3, Slc1a4, Slc25a36, Slc31a1, Slc7a1, Slfn3, Sp110, Sp110-ps1, Spg11, St7, Stx3, Susd1, Synpo2l, Me1, Tcstv1b, Tcstv2b, Tcstv3, Tcstv5a, Tcstv6a, Tdpoz3, Tdpoz4, Tdpoz8, Tet2, Tfcp2l1,
Tgfbr3, Tie1, Tmem132c, Tmem18, Tmem39a, Tmem59, Tmem72, Tnfrsf22, Trim23, Trim75, Trpm1, Trpv5, Tspan5, Tsx, Vldlr, Vps8, Wwtr1, Xaf1, Xlr5b, Ypel2, Zfp185, Zfp352, Zfp365, Zfp991, Znf41-ps

Down-regulated or lower (250):
Map7d1, Thbd, Aire, Casz1, Scmh1, Sptbn2, Dusp9, Psme2, BC048679, Zic2, Cd2, Obsl1, Aoc3, Tnnt1, Olig1, Atp10a, Chd3, Ina, Jak3, Pcsk9, Rnf213, Gadd45a, Gm43587, Etfb, Slc40a1,
Fbxo21, Hk1, Fam169b, Spaca6, Sytl3, Styxl2, Bpnt1, S100a6, Rhob, Tpi1, Ankrd37, Gjb5, Slc23a4, Cdh3, Nmral1, Tpm1, Notum, Arpc1b, Gjb4, Chdh, Atp5me, Pitpnm3, Slc30a2, Gjb3, Gja4,
Ldhb, Lefty1, Cotl1, R3hcc1, Nans, Trib2, Aldoc, Slc25a4, Cenps, Wfdc2, Tmsb4x, Serpine1, Cnpy1, Msrb2, Rassf3, Mppe1, Pik3cd, Pcdh1, 2810408A11Rik, Pianp, Pnkd, Dclk2, Rab27a, Mtch1, Vsir,
Dysf, Prss50, Esam, Ston2, Tspo, Ceacam10, St6gal1, Tle6, 2300002M23Rik, Urgcp, Capg, Aif1l, Pkd1l2, Ldha, Sox12, Tbc1d9, Ldoc1, Rcor2, Rbp1, Gsdmd, Esrp1, Fam222a, Sik1, Fabp5, Pygl,
Rai1, Znrf1, Lpar6, Eif4g3, Fgd1, Pdlim1, Tspan17, Irf1, Cln6, Slc27a3, Col9a2, Gm13340, Lgals1, Tpm2, Psme1, Slc25a5, Otx2, Spock2, Upp1, Igf2, Itgb7, Slc16a3, Cdc6, Fam162a, Zfp428,
Mylpf, Rnf135, Espn, Stard10, Siglecf, Tfap2c, Kcnh2, Nav1, Bmp4, Hs6st1, Exoc3l2, Cand2, Oasl2, Prlr, Gprc5c, Egln3, Ifitm1, B3galt9, Fam43a, Rab13, Sox21, Ptgs1, Fgfr3, Twf2, Cdhr4,
Aurkc, Krtcap2, Mogat2, St6galnac6, Trpv4, Mbp, Nanos3, Smtnl1, Phf13, Mrpl51, Rasgrp2, GM11518, Saa2, Macroh2a2, Tmed2b, Chi3l1, Mobp, Krt42, Bad, Camk2b, Sall1, Kctd15, Tspan9, Rhox9, Crabp2,
Smad6, Gpat3, Ube2a, Nherf1, Cdkn2a, Tuba1c, Sdc4, Cuedc1, Slc25a1, Crip1, Ier5, Prdm5, Arhgap9, Macroh2a1, Nrk, Tnnt3, Fgr, Gls2, Cemip2, Cd37, Cacnb3, Msc, Cidea, Dppa3, Pth1r,
Slc11a1, Ttll6, Khdc3, Anxa6, Pgam2, Srsf9, Rps6kl1, Ubtd1, Kit, Cerk, Tinagl1, Rbm47, Rhox6, Cd276, Pced1b, Lcp1, Bcas3, Kcnk1, Steap3, Tcea3, Cpsf4l, Ung, Alkbh2, Peg12, Aifm3,
Etv1, Dpys, RP23-313J14.7, Mgarp, Oaz2, Ptpn6, Sem1, Ggt1, Fam167a, Marchf9, Esx1, Ptms, Map1a, Ephb4, Atp2b4, Tmcc2, Tcim, Ap3b2, Gstm3, Rhox5, Ssc4d, Ier3, Sfmbt2, Tagln3, Commd1

Study: GSE131232
